# Retinitis Pigmentosa C0035334 mouse GSE128 sample 33

Organism: Mus musculus
Source: Enrichr library Disease Perturbations from GEO
Set type: genes differentially expressed in disease samples or models against controls
Resource: http://www.ncbi.nlm.nih.gov/geo/

Up-regulated or higher (338):
Cnn3, Atp6v1g1, Dct, Senp3, Llgl2, Rps3a1, Bcat1, Ctsd, H3c14, Cnih1, Crym, Kcnb1, Ndufa6, Cryba1, Cul3, Rps28, H2bc4, Pfn1, Pgk1, Gas5, Mrfap1, Zfand5, Rpl23a, Arl6, Calm2,
App, Cpe, BC026585, Epc1, Actb, Plac9, Timp3, Clu, Pmel, Alad, Hnrnpl, Smu1, Ergic3, Hsp90aa1, Chd7, Cdk2ap2, Pax6, Rnf145, Ctbp2, Gnai2, Cfl1, Gm11353, Rpl18, Pkm, Ndufs2,
Atp1b3, Gnb3, Lgalsl, 1810009A15Rik, Cacna2d3, S100a6, Zc3h11a, Rbbp4, Gng5, Sf3a2, Rpl37, Ly6c1, Nsf, Rbfox2, Rpl22l1, Mt1, Nono, Clpp, Arl2bp, Stat3, Ppp3cc, Myl12b, Rpl5, Srsf6, Sdc4,
Socs5, Rpl41, Ly6a, Cd24a, Cd9, Vtn, Gaa, Hmgn1, 4833420G17Rik, Cnga1, Romo1, Banf1, Paip2, Snrpb, Bzw2, Syt1, Xbp1, Med27, Inpp4a, Id2, Srsf5, Htra1, Tkt, Rxrb, Pde6a,
Mip, Ddhd1, Gnat1, Ifitm3, Commd6, Cryab, Skp1, Anxa1, Mir686, Cp, Prkar1a, H1f0, Rplp0, Mfge8, Ghitm, Ndrg3, Ndufb6, Itgb1, Rab10, Fbln1, Ptgds, H3c3, Tmx1, Sptan1, Flcn,
Fkbp4, Cct5, Hsp90b1, Guca1a, Hspa1a, Mt2, Rpl13, Sdhd, Dek, Prkacb, Anxa5, Kcnab2, Tmsb4x, Rpl10, Opn1mw, Gnat2, Slc25a4, Efna3, Hnrnph3, Dscaml1, Tmem38b, Uqcrc2, Atp1a1, Ctsl, Sptssa,
Rps7, Aifm1, Rpl21, Tspyl4, Hbb-b2, Bsg, Rpl19, Limk1, H2az2, Psma2, Scamp3, Sgk1, Nomo1, Aldh1a1, Hint1, Top1, Rpa1, Col4a1, Rps16-ps2, Vps35, Rps2, Tmx2, B2m, Pomp, Lamtor3,
Ubb, Sar1a, Rcvrn, Ybx1, Dbnl, Snrpd3, Ubc, Arih1, Guk1, Ormdl3, Jmjd6, Ndufa5, Eef1a1, Rpl8, Tpt1, Sparc, Npm1, Neurod1, Psma3, Rnf181, Hprt1, Hsp90ab1, Ubl3, Ahr, Vti1b,
Rraga, Ppib, Prdx6b, Atf4, Itm2c, Ppa1, Strap, Serpina3n, Rps18-ps6, Eif4a2, Eif3j1, Zfp94, Gsg1, Rbm17, Laptm4a, Itm2b, Jund, Dbi, Map2, H3f3a, Ddx5, Hmox1, Rab5a, Tmod3, Prepl,
Gstm1, Actr2, Alpl, Mef2d, Septin7, Hspa4l, Tuba1a, Rnf26, Cryaa, Sod1, Cdkn1c, Prmt1, Dmpk, Atp5f1a, Trpm1, Hnrnph1, Spg21, Rpl36, St6galnac2, BC004004, Rpl34, Rho, Crygb, Crygc, Tuba1b,
Ier3, Cadps, Rom1, Copa, Phxr5, Psmd9, GM19558, Gja1, Zfp644, Rs1, Pdia3, Snrpe, Ndufc1, Hspe1, Gtf2a1, Uqcrb, Cst3, Tspan7, Plk3, Gstp1, Ap4s1, Fabp5, Dnajc8, Laptm4b, Pcbp4,
Hspa5, Aldoc, Rpl27a-ps4, Bmi1, Psmc2, Cebpd, Rpl7, Kcnma1, H2ac6, Dkk3, Gm10845, Dctn1, Rps11, Slc25a25, Dstn, Zfp422, Pdhb, Pcolce, Crx, AI314034, Cd63, Dynll1, Rnaset2a, Ndfip1, Park7,
Cog6, BC094435, Rps27a, Rela, Nptn, Zfp706, Rps24, Nr1d2, Atp6v0e2, Snap25, Rplp1, Tnpo1, Unc119, B4galt1, Klk1b1, Rpl6, Ptp4a3, Klk1b22, Rps27rt, Psmb6, Sumo3, LOC674800, Kpna2, Vbp1, Rpl3,
Calm3, Tnpo3, Stom, Esd, Ybx3, Rnf167, Npc1, Camsap1, Igf1r, Prom1, H3f3b, Ssu72, Myo10

Down-regulated or lower (262):
2510002D24Rik, 2610042L04Rik, 4833439L19Rik, 6430706D22Rik, Abca4, Abcg1, Abhd14a, Acadm, Aco2, Actg1, Adcy6, Adgrl1, Agap1, Alas1, Anapc5, Ankrd33b, Ap1b1, Ap2a2, Apbb1, Apoe, Arf5, Arglu1, Arl6ip1, Ash1l, Atad1,
Atox1, Atp5f1c, Atp5f1e, Atp5mj, Atp5mk, Atp5pf, Atp5po, Atp6v0b, Atp6v0c, Atp6v0d1, AW549877, Basp1, Bin1, C1ql1, Cadm1, Calm1, Camk2b, Casp3, Ccndbp1, Cd164, Cdadc1, Chd4, Chd8, Cirbp, Ckb,
Clk1, Clptm1, Cmtm7, Cox6c, Cox7a2, Cox7c, Cript, Crmp1, Crybb2, Cryge, Ctbp1, Ctnnd2, Cyc1, D430019H16Rik, Dazap1, Dctn3, Dctn5, Ddah2, Ddx19b, Dpysl4, DXErtd242e, Dxo, Dync1h1, Dynlt1a, Eef2,
Eif1b, Eif3c, Elob, Elovl2, Eml5, Eno1b, Epb41, Epn1, Ercc2, Erdr1x, Fabp7, Fn1, Fscn1, Ftl1-ps2, Fto, Gapdh, Gcdh, Gga2, Glo1, Gm10221, Gm10709, Gm2897, Gm7367, Gnb1, Gng3,
Gpc1, Gpi1, Gps1, Gpx4, Grina, Hba-a1, Hbb-b1, Herc1, Higd2a, Hmgb3, Hmgcs1, Hmgn2-ps1, Hnrnpd, Hpcal1, Ing1, Ip6k1, Kdm3b, Kif5b, Krt1, Krtap5-1, Lancl1, Ldha, Lrba, Ly6h, Maf1,
Mapk8ip1, Mapt, Marchf6, Marcks, Marcksl1, Mdh2, Midn, Mllt11, Mogs, Morf4l1, Mrpl30, Mrpl34, Mtfr1l, Mthfr, Mxd4, Mycl, Myl12a, Myo7a, Myt1, Napa, Ndn, Ndrg1, Nicol1, Nipsnap2, Nnat,
Nop10, Npy, Nrep, Nt5dc2, Numa1, Ociad1, Ogdh, Orc6, Pacsin1, Paip2b, Palm, Parp2, Pdc, Pgam1, Phtf1, Pigs, Pisd, Pitpnm1, Pla2g12a, Plekhb2, Pnp, Pold2, Polr2k, Pom121, Ppia,
Ppp2r5c, Prdx3, Prnp, Prpf8, Prph2, Psma6, Psmb3, Ptms, Ptov1, Ptpro, Ptprs, Pycr3, Rab4b, Rab6a, Rabac1, Rad21, Rae1, Ranbp3, Rasa4, Rcan3, Rlbp1, Sag, Rpl37a, Rps15a, Rps19,
Rps6ka2, Rsrp1, Rtn1, Rundc3a, Sat1, Scd2, Selenot, Sirt2, Skic8, Slc22a17, Slc4a3, Slc6a1, Slc6a6, Slc7a5, Smpd1, Snapin, Snhg6, Snrk, Snrp1c-ps2, Sox4, Spns1, Sppl3, Sprr1b, Srebf1, Add1, Stk40,
Strn4, Stxbp2, Tagln3, Tango2, Me1, Thy1, Timm17b, Timm23, Timm44, Tm7sf3, Tmsb10, Trak2, Trnt1, Tspan9, Ttc3, Tubb3, Tubb4a, Tubb5, Tulp1, Ugdh, Uqcrq, Usf2, Vipr2, Vopp1, Wbp1,
Wdr6, Wiz, Xpr1, Yju2, Ypel3, Ywhag, Ywhaq, Ywhaz, Zfp322a, Zfp385a, Zfp960

Study: GSE128
